28d ASA
Rattus norvegicus, Enrichr library TG GATES 2020

Set type: genes differentially expressed in rat or human cells and tissues after a compound
Resource: https://toxico.nibiohn.go.jp/english/

Genes (194):
Cyp4a3, Ca3, Apol9a, Mpzl2, Prom1, Cacna1f, Clec4m, Echdc1, Tspyl4, LOC100366216, Pkib, Ildr2, Hdc, Tmem106b, Fabp7, Rprm, Crot, Ten1, Il1r1, Extl1, Spmip11, Sparcl1, Cyp4a1, LOC102557498, Cidea,
Aig1, Wipi1, Apob, GM14744, Me1, Snrnp48, Fmo3, Sorl1, Acot3, Anxa7, Sds, Apoa4, Zmym4, Atosa, Adig, Mafb, Fads2, Mrps2, Tubb4b, Ddx6, Hspb1, Pdhx, Acot2, Pla2g12a, Rasd1,
Poteml2, Rnf152, Col1a2, Ehhadh, Rtn4, Calcrl, Cpap, Cxcl12, Elapor1, Dusp6, Fbn1, Acat1, Nr3c1, Setd5, Fgf21, Zeb2, Tuba4a, Mia3, Kdsr, Acacb, Igfbp3, Krt19, Slc13a5, Nampt, Bmpr2,
Me3, Crat, Sephs1, Cpne8, Loxl2, Got1, Deptor, Cxcl14, Cirbp, Decr1, Abcc4, Mcm10, Plekhb1, Col6a3, Hecw2, Asns, Gsta3, Acsf2, Slc25a15, Bcl2l11, Pex11a, Ash1l, Plpp3, Btg2, Rdh5,
Dhx58, Ggact, Osgin1, Polg2, Zfp420, Cyp7a1, Fabp5, Mtmr7, Tnfaip8l1, Rhof, Cxcl9, Eci1, Cited2, Ago2, Prkce, Dedd, Cyp2j4, Dnajb14, Tat, Akr7a3, Abcg2, Ech1, ZNF182, Ppp1r15b, Aco1,
Cyp4a8, LOC102546432, Reln, Vwa8, Crybg2, Acly, Sulf2, Rgs5, Nipal2, Ctdspl2, Magi3, Pabpc1l2a, C11h21orf91, Rbm15, Mgll, Eprs1, Mmp2, Vnn1, Pptc7, Ap1s2, Psmd1, Stac3, Mcf2l, Bmp5, Igll2,
Adora1, Tram1, Hykk, Aldh1a1, Tor3a, RT1-Da, Arrdc3, Myo1b, Mecr, Acot4, Dennd4c, Hsdl2, Pdcd4, Tnfrsf9, Stk24, Serpina7, Hycc2, Vegfb, Decr2, Acot1, Pdk4, Sesn2, Cpt2, Abhd1, Zdhhc2,
Rdx, Tob1, Hey1, Apol7a, Ca1, Spin2b, Rbp7, Wsb1, Fdps, Selenop, Cyp2t1, Tpr, Nr1i3, Hadha, Hadhb, Acot7, Traf6, Tmed5, Msi2
